Organism: Homo sapiens
Source: Harmonizome dataset LINCS L1000 CMAP Signatures of Differentially Expressed Genes for Small Molecules
Set type: small molecule perturbation
Association: gene-small molecule associations by differential expression of gene following small molecule perturbation
Measurement: gene expression by L1000 assay

Increased expression (116):
ITGA4 RGCC RAPGEF5 ANXA4 COL11A1 PGK1 HSD17B4 S100A8 NID1 ACTR2 CCL20 FHL1 MSN DPYSL3 DST ITGA6 SERPINE2 PEA15 CAV2 TMEM230 DKK2 MEIS2 CYB5A NMU FN1
GPNMB CLIC5 PLA2G2A MYC PRKAR2B ACP3 OLFM4 PRKACB CAV1 SCGB1A1 COL1A2 SCNN1A TSPAN31 GPM6A A2M MAOA LAPTM5 DOK5 ALCAM DKK3 PRTN3 DCT DEFA4 PRG2 CEACAM6
CYBRD1 TRIM2 MYOF TYRP1 ALDH5A1 RCBTB2 TMSB15A ARPC2 1060P11.3 ANOS1 PCSK6 GJA1 RAB31 SORD DHCR24 CPE TCF4 ANXA1 CXADR PTGS1 IFITM3 TGFBI CFB CD74 COL6A1
TMEM45A HLA-C SH3BGR THBS2 RARRES2 CLIC4 ARL4C TMEM47 FLT1 CLC F3 CNN3 AEBP1 PPFIBP1 TPD52 SEPTIN10 PYCARD UNC13B GSN CTSZ SPARC SPON1 TIMP3 VAMP3 TFPI2
HLA-DQA1 GLO1 THBS1 POLR2E NR4A3 MT1M CCN2 LEPR QPCT ENO1 GASK1B COL6A3 EMP1 STEAP1 IRF6 MDFIC

Decreased expression (216):
TRAPPC3 TGIF1 UPF2 EIF5 GGNBP2 CEP76 MPHOSPH8 RNF113A ZBED5 OXTR SETD5 DNMT3B BRPF1 RPL36AL ACBD3 MGAT2 IMP3 POLR1D WEE1 WDR43 HOMER1 USP1 ADNP HEXIM1 NET1
PARP2 CDC25A FRAT2 HSPA6 RRS1 RANBP6 PSMC6 ARID4B GRWD1 PTRH2 NCK1 DDX39A ZNF443 PLK1 RGS4 PRUNE1 HOXA5 SUV39H1 KIF20A CDK7 KIN DNAJA1 METTL18 SRSF7 SOX4
PPFIBP2 CEP350 MAT2A RAE1 RAD9A NFIL3 XBP1 LMO2 NRIP1 CLK4 EHD1 CENPA UBE2S AURKA ENC1 KRT7 SIX1 TBP TIMM9 CCNA2 PPM1D AFF1 RRP1B CDC20 CCL5
N4BP2L2 KIF18B KIZ IGFBP6 SLC30A1 TOB1 GATA2 MLH3 SLC20A1 ZBTB1 ZNF473 FAM13B RPP38 SLC5A3 IGF1R SCYL3 LIPT1 BLM SCAF8 SPDL1 TFAM MYLIP CHSY1 ARHGAP12 NGDN
PATZ1 RANBP2 TLE1 BCL7B PSPC1 MSH6 FZD7 TXLNA PSMD12 TSC22D2 DPF2 EDRF1 EED CA12 TLK2 IST1 COA1 CDCA8 RABIF NXT1 KHDC4 KIAA0485 MED13 AMD1 PURA
ARHGEF3 BLCAP IER5 GABPB1 WAC DCLRE1C CEBPA NOTCH2NLA SLC6A14 CGRRF1 DNAJB1 TESC GOSR1 DBF4 MAPK6 PDS5B ADO PIK3R1 TUBD1 ABCF3 S100PBP TBPL1 SNAPC1 TAF5 KMT5B
TFAP2C APPBP2 GTF2E1 RRP8 CKS2 NOL11 KEAP1 SACS SIX2 USP22 SESN1 RBM15 NUP62 HNRNPA1 MEPCE NUP98 CDCA4 ATP5F1C SMURF2 RCHY1 RBM34 LRIF1 ARL4A RNMT ABL1
JPT1 PLA2G15 ISG20L2 KPNA2 JMJD6 EXOSC4 UBE2C TLE3 SMAD3 INTS5 PDGFA NRBF2 CANT1 TAF1D CAPN6 JADE2 BAMBI DICER1 MRFAP1L1 CLIC3 NOP16 DYRK1A FNDC3B ZMYM2 JARID2
GALNT3 MTF2 TEX10 COIL FOXO3 CCNF NDC80 TNPO1 KDM5B POLG2 ZNF430 DLK1 CNOT4 ZNF267 HSPH1 TBX2

Set: BRD-A02333338_C3393M50_MCF7_6.0_h_10.0_um
